Organism: Homo sapiens
Source: Harmonizome dataset LINCS L1000 CMAP CRISPR Knockout Consensus Signatures
Set type: gene perturbation
Association: gene-gene associations by differential expression of gene A following perturbation of gene B
Measurement: gene expression by L1000 assay

Increased expression (249):
SSBP2, MAP7, WDR7, ADO, FIS1, MBL2, DNAJA3, DNAJC12, GAL, CYB5A, HOPX, PROM1, MICAL2, KRAS, NPY1R, IRX5, THBS1, SPINK2, DCLK1, CA2, PLK1, ENC1, BEX3, DCK, SLC44A4,
PLSCR3, CRYM, ATP6V1D, RAP2A, AUTS2, PIN1, SORL1, PRSS8, VAMP8, PAPSS2, IGLL1, CLU, BBOX1, FCER1A, KCNE4, TSPYL5, MELK, TOX3, TNNT1, ARID4A, FAM30A, SCG5, FLRT3, SCNN1B, WT1,
EHF, HOXC6, STK26, CHI3L1, SLC1A1, LDOC1, MYO6, MYCN, CEACAM5, CYP1B1, ENPP1, IMPA2, HTRA1, LSP1, CLC, AP1M2, GAS1, KCNS3, GUCY1B1, TXNL4A, MAPK1IP1L, LIN28A, SCGB2A1, PPBP, AK5,
PLAAT3, WASL, CGRRF1, BMP4, SERPINE2, PIK3R1, UGT2B17, RRAGA, ARMCX1, PHACTR2, LAMP2, AZGP1, TUBA4A, VAMP2, CXCL12, VPS4B, ESR1, DAPK1, SCGB2A2, EPHA4, WDTC1, RHOD, ETNK1, MYH10, OSBPL8,
CD52, DNMT3B, IL32, ITGA2B, NPR3, PAM16, FBXO11, SERPINI1, SPON1, SYT1, CLDN4, PDHX, OAZ3, PEA15, NNMT, HMGN5, KLK5, PRRG1, ERBB4, PHLDA2, PKP2, BEX4, TXNL1, FBP1, KIF1C,
SIKE1, COL4A5, NAV3, AHR, VAPA, CRYAB, EGR2, IPO13, ST6GALNAC5, SLC25A16, GABARAPL2, HMGCS2, FGFR1, SOCS6, LY6E, RGL1, ACAA2, TIPRL, PTP4A2, NAP1L2, OSBPL1A, STXBP2, POLR2L, GCG, PXDN,
ATP6V1A, EMX2, ZCCHC2, GPR37, ANPEP, PPP2R3A, PNMA8A, KLHDC3, CD59, AKR1C3, GSPT2, ADRA2A, AP2S1, CNIH3, CRISP3, ACTR3B, LAPTM4B, DGKZ, ART3, NPTX2, CRABP2, AAMDC, HBD, NCDN, DOK5,
PAWR, CCDC28B, KRT10, TOB1, FST, ETFDH, MACIR, PLIN3, PFKM, GET3, PLIN2, SPART, TPM4, UGT2B15, RAP1GAP2, PLAAT4, ZNF468, TFF1, POLR3K, MANSC1, ARHGAP22, PLP1, KIAA0513, QPCT, FTH1,
FOLR1, ARMCX2, NFE2, BCAT2, NQO2, PPP1CA, MFAP3L, TIMM8B, TNNT2, CYB5R2, MUC5B, RGS13, TSPAN12, GALNT14, ATP5MF, AK4, STMN2, ABCA2, SYN1, TSPAN13, MEOX2, BST2, FLRT2, PPM1B, PRODH,
TIMM22, PLEKHF2, EN1, SNX7, RASGRP1, CLTB, MAST4, GRSF1, FJX1, RSRC1, SUGCT, AMDHD2, CKS2, MB, PRKAR2B, ELF5, PKM, SLC27A2, SLC46A3, CDKN3, GATA6, YARS1, MLH3, FAM117A

Decreased expression (250):
COL1A2, SPARCL1, CAV1, CSGALNACT1, HS2ST1, COL6A2, HERPUD1, CCL4, DKK1, COL6A1, COL15A1, HSPB1, IGFBP5, CADM1, PLCB1, TSPAN7, SERPINF1, MSX1, POSTN, MMP12, CXCL8, GRK5, CD93, SPARC, EIF2S3,
COL3A1, SLC16A1, FHL1, CCL20, CES1, SERPINA1, FOSB, FCER1G, RNASET2, IGF2BP3, CD163, LPAR6, PLAU, RGCC, CAMK2N1, ALOX5, DHRS3, ID3, CASP2, ALDH1A1, KYNU, COL1A1, RPS4Y1, FBLN1, MAGEA3,
CDK5RAP3, ITGA6, CFD, F13A1, UCP2, CDCA4, PLTP, HSPA6, A2M, G0S2, NINJ1, CHAC1, AKAP8, C1S, IL1B, PKIA, PSAP, PCP4, CTSB, MXRA5, SCN3A, GSDMB, ENTPD1, GLUL, HACD3,
MET, RELB, DHRS2, AKAP12, STC1, C1QB, ASAP1, ZEB1, SPTBN1, NTRK2, TBX3, AIM2, CREB3L2, PAN2, SORD, GOLGA8A, PCDH9, INSR, PRNP, TGFBI, FERMT1, MARCKS, ROBO1, IFI6, COCH,
GBP2, RALB, HEY1, ASPH, PNISR, NID1, XCL1, ST3GAL5, SCD, CD99, METRN, SOBP, DCBLD2, CCN2, ZBED2, SQLE, KDM5D, PRKCA, PDE4B, EFHC1, MAOA, TMEM230, TNFAIP2, TCTA, EPS8,
PLVAP, COL6A3, ABCA1, IVNS1ABP, CRYBG1, TNFSF10, PSAT1, SERPINB2, DST, TCF12, FZD6, CRELD2, TPPP3, ID1, NR4A1, C1QA, CDS2, ATAD2, CLEC2B, PSMF1, KLF7, EMP1, SSX1, S100A10, GZMA,
AQP1, DLG5, FCGRT, PNN, KRT15, SPOCK1, JAG1, SUN1, EIF1AY, GPX2, SYNM, CAV2, CDC42SE1, CYTH1, LRP4, CCL18, IL27RA, LAMA4, CHN2, PCSK5, RCBTB2, ABCG2, NETO2, USP3, MKNK2,
GPC3, P2RY14, LAMC1, RDX, SAT1, ACD, RGS1, PBX3, ESD, CANX, SLC35G2, ORM1, VEGFA, PALM, PTCH1, UBR5, SNX13, CD14, SPATS2L, S100A7, MMP7, GPM6A, KRT5, TGFB1I1, TGM2,
LAIR1, COL5A2, GNG11, CPM, KRT13, TBL1X, MX1, TP63, LAMB1, CHD7, SORBS1, CHRDL1, IFI16, DLX2, RANBP2, MGP, MXRA7, VSIG4, IFI27, AOC3, CD83, FSD1, KRT14, IFI44, HLA-B,
FGF9, SH3BP4, SRSF1, PRAME, HCRT, ZFC3H1, NT5E, BCHE, RBM39, RUBCNL, TMX4, TMEM176B, TNFAIP3, ZNF337, CSTA, CNN3, TYROBP, PCOLCE, JPT2, ACTG2, AKR1B1, GNA11, LAMC2, CTSZ, SLC2A5

Gene list: HESX1
HESX homeobox 1. This gene encodes a conserved homeobox protein that is a transcriptional repressor in the developing forebrain and pituitary gland. Mutations in this gene are associated with septooptic dysplasia, HESX1-related growth hormone deficiency, and combined pituitary hormone deficiency. [provided by RefSeq, Jul 2008] (NCBI Entrez Gene Database, 8820)
Link: https://ncbi.nlm.nih.gov/gene/8820
